# estradiol 5757 mouse GSE2195 sample 3623

Organism: Mus musculus
Source: Enrichr library Drug Perturbations from GEO
Set type: genes differentially expressed after treatment with a drug or compound
Resource: http://www.ncbi.nlm.nih.gov/geo/

Up-regulated or higher (366):
1810009A15Rik, Acta1, Actg2, Actr3, Adh1, Ahcy, AI506816, Alad, Aldh1a2, Aldoa, Alpl, Amd2, Ampd3, Anln, Anp32b, Anxa1, Anxa2, Anxa3, Anxa6, Ap1s1, Ap2m1, Arf1, Arf4, Arhgdia, Arl2bp,
Arln, Arpc2, Arpc3, Atf4, Atp1a1, Atp1b3, Atp5f1a, Atp5po, Atp6v0c, Banf1, Bbln, Bcat1, Bzw2, C3, Ca12, Ca2, Calm1, Calu, Capns1, Capza1, Cavin3, Ccna2, Ccnb2, Cct4, Cct7,
Cd164, Cd24a, Cd63, Cdc20, Cdk1, Cdk2ap1, Ceacam1, Cebpb, Cfl1, Chchd10, Chchd3, Ckb, Cks1b, Clca1, Cldn7, Clic1, Clptm1, Cltc, Clu, Cnn1, Coa3, Col4a1, Col5a1, Col6a1, Col6a2,
Col6a3, Cops6, Cox17, Cox5b, Cox6a1, Cox7a2, Cox7c, Crabp1, Crip1, Cs, Cstb, Ctps1, Ctsb, Ctsl, Cyc1, Cystm1, Dbi, Dio2, Dscaml1, Dynll1, Eif3c, Eif3d, Eif3g, Eif4a3, Eif6,
Elavl1, Elf3, Eln, Elob, Eng, Eno1b, Erh, Etf1, Fam98a, Fbl, Fbln2, Fdps, Fkbp11, Fkbp1a, Fkbp4, Ftl1-ps2, Fxyd3, G6pdx, Gabarap, Gadd45g, Gapdh, Gas6, Gja1, Gjb2, Glipr2,
Gm10221, Gm11847, Gnai3, Gnb2, Gng12, Gng5, Golm1, Gorasp2, Gps1, Gpx2, Gsk3a, Gspt1, Gsto1, Gstp1, Gsr, H2ac6, H2ax, H2az1, Hdgf, Hdlbp, Hif1a, Hint1, Hmgcs1, Hmgn2-ps1, Hnrnpa2b1,
Hnrnpd, Hprt1, Hsd11b2, Hsd17b11, Hsp90aa1, Hsp90b1, Hspa5, Hspa9, Hspd1, Hspe1, Htra1, Dap, Idi1, Ier3, Ifrd2, Igf1, Inhbb, Isyna1, Jpt1, Jtb, Kdelr3, Kpna2, Krt19, Krt7, Krt8,
Krtcap2, Lamc2, Larp1, Lcn2, Ldha, Ldlr, Lgals1, Lmna, LOC67527, Lrg1, Lrrc59, Ltf, Ly6a, Mad2l1, Manf, Mapk6, Mcm2, Mdh2, Mfge8, Micos10, Mir686, Mogs, Mrpl18, Mrpl51, Mrpl52,
Mrps34, Mtch2, Muc1, Mug3-ps, Myadm, Mydgf, Myh14, Ndufa11, Ndufa5, Ndufab1, Ndufb2, Ndufb5, Ndufb8, Ndufc1, Nhp2, Nomo1, Nop10, Nutf2, Ogn, Ostc, Padi1, Padi2, Pcbp1, Pcna, Pdcd5,
Pdia6, Perp, Pgam1, Pgk1, Phb2, Pigr, Pkm, Plac9, Plet1, Plk2, Plp2, Pno1, Pnp, Polr2l, Ppa1, Ppia, Ppm1g, Ppp1r14b, Ppp2r1a, Ppp4c, Prdx1, Prmt1, Prxl2a, Psat1, Psma2,
Psma3, Psma4, Psma6, Psmb2, Psmb3, Psmb5, Psmb6, Psmc2, Psmd1, Psmd13, Psmd6, Psmd7, Ptp4a1, Rab5if, Raly, Ramp3, Ran, Ranbp1, Rbbp7, Rbm3, Reep5, Rgs3, Rnasek, Rnaset2a, Rpn2,
Rps6ka4, Rrbp1, S100a11, S100a6, Sar1a, Sat1, Scd2, Sdhb, Sec13, Sec61a1, Sec61b, Sec61g, Selenof, Selenoh, Selenot, Serp1, Serpinh1, Sfn, Spp1, Slc25a39, Slc35b1, Slc39a7, Slc60a1, Slc7a5, Smdt1,
Snai2, Snrpd2, Snrpe, Snu13, Socs2, Sprr1a, Sprr1b, Sprr2a1, Sprr2b, Sprr2e, Sprr2f, Sprr2g, Sprr2i, Sprr2j-ps, Sptssa, Sqle, Srm, Srsf2, Srsf6, Ssr2, Ssr3, Suclg1, Surf4, Swi5, Tacstd2,
Tagln2, Timm13, Timm23, Tmed10, Tmem14c, Tmem97, Tmod3, Tmsb10, Tmsb4x, Tomm5, Tpi1, Tpm4, Tra2b, Tram1, Trim28, Trir, Tspo, Tuba1a, Tuba1c, Tubb3, Tubb5, Tubb6, Txn1, Txnrd1, U2af1,
U2af2, Ube2n, Ugdh, Uhrf1, Uqcr10, Uqcrb, Uqcrc1, Uqcrq, Vars1, Vasp, Vmp1, Wdr1, Wdr77, Ybx1, Ywhag, Znhit1

Down-regulated or lower (234):
Gtf2i, Gm6570, Pdxk, App, Wdr6, Ly6c1, Rpl41, Ramp1, Pcdhga10, Ctsf, Calb1, Smad1, Rplp1, Rgs2, Nsa2, Ccng2, Rplp0, Ltbp4, Fxyd1, Dnaaf10, Reck, H3f3b, Cpe, Rpl27a-ps4, Rps27a,
Ubb, Eef2, Rps7, Rpl28, Rps24, Nrep, Sun2, Igf1r, Cyb5r3, Rps11, Plac8, Eid1, Mylk, Rpl3, Msx1, Ypel3, Serping1, Mdk, Cdh5, Apcdd1, Ergic3, Hsp90ab1, Rpl6, Rps6, Rps15a,
Cst3, Wfdc2, Nedd4, Enpp2, Rps28, Sparcl1, Tmem119, Rpl37, Sfrp2, Rpl27a, Rin2, Dock9, C78339, Cox6c, Cbx6, Cd99, Gm11353, Pttg1ip, Ccl21a, Ptov1, Rsrp1, Rpl7, Igfbp3, Islr, Grcc10,
Ech1, Gas1, Lsp1, Timp3, Id2, Rps16-ps2, Ndp, Tpt1, Marcksl1, Rpl13, Ptms, Ptger4, H2az2, Rps10, Rpl19, Spock2, Zfp871, Myh11, Gm10845, Eef1a1, GM19558, Lbp, Papss1, Impdh2, Rnf167,
Zbtb20, Rps2, Aplp2, Npnt, Nfix, Maf1, Gpc3, Pkd2, Rps5, Sptbn1, Rps4x, Rhob, Hoxa11, Col1a2, Rpl21, Fmo1, Mt2, Tnxb, Plat, Cnn3, Mt1, Aqp1, Mxd4, Sesn1, Sqstm1,
Prnp, Cldn5, Grina, Rpl5, Angptl2, Clk1, Rpl34, Tmed4, Rpl23a, Ctdsp2, Ubc, Lama2, Tcf4, Cpxm2, Dcn, Itm2c, Bri3, Rps23, Cachd1, Wls, Rarres2, Tgfb1i1, Sh3bgrl, Slc25a36, Sod1, Pltp,
Tmem123, Marcks, Rpl10a, Acta2, Gnas, Mef2d, Cdkn1c, Rpl10, Tle5, Numa1, Pgrmc1, Txnip, Ctsd, BC094435, Rev3l, Fryl, Mcam, Kctd12, Cd93, Clic4, Hadh, Mgp, Cd74, Map1lc3b, B2m,
Sgce, Dennd5a, Rabac1, Zfp36l1, Serinc3, Gsn, Smtn, Hk1, Col1a1, Rps19, Rps27rt, Eif4a2, Ly6e, Sox17, Gabarapl1, Rpl8, Bgn, Mbtps1, Dpt, Hdac5, Rps3a1, Myl12b, Atp2a3, Hdc, Oaz2,
Rps18-ps6, Laptm4a, Acaa2, Rack1, Tsc22d1, Id4, Itm2b, Rere, H1f10, Aldh2, Sppl3, Tgfbi, Postn, Mmp14, Svil, Rps3, Scarb1, Ptch1, Pnrc2, H19, Cog6, Id3, Col3a1, Foxo3, Tcn2,
Psap, Rmnd5a, Bpifb1, Apoe, Gstm1, Penk, Tmem131, Fbln1

Study: GSE2195
